Set: LHX1 ABLATION MOUSE GSE4230 CREEDSID GENE 776
Species: Mus musculus
Database: Enrichr library TF Perturbations Followed by Expression
Study: GSE4230
Set type: genes differentially expressed after knockdown, knockout, mutation or overexpression of the named gene
Resource: http://www.ncbi.nlm.nih.gov/geo/

Up-regulated or higher (161):
Penk, Cldn7, Actb, Aldh1a2, Tmsb4x, Npm1, Olfml3, H1f10, B2m, Rps26, Rpl18a, Cldn4, Gsdmc, Pbx1, H19, Med18, Sfpq, Hnrnpa0, Fxyd4, Rps5, Rpl32, Rplp2, Mrpl20, Nrep, Col1a1,
Serpine2, Uba52, Tmem98, Col3a1, Cdkn1c, Crisp1, Tgfbi, Cited1, Ttyh3, Rpl7, Zfp36l1, Rpl13, Nr2f1, Ddah2, Eef1g, Tsc22d1, Capn6, Ctnnb1, H2az1, Rpl28, Rbp1, Plet1, Rpl10, Grb10, Dtx3,
Hoxc10, Rplp0, Plagl1, Lsp1, Ifitm2, Spock2, Crym, Ero1a, Anp32b, Myl9, Rps15, Kdm2b, Col16a1, Pxdn, Macroh2a1, Ptn, Cfh, Fscn1, Rpl8, Tmsb10, Snip1, Trim28, Wsb1, Rpl7a, Sesn3,
Cldn11, Kif26b, Id3, Tcf21, Eid1, Hnrnpu, Ccnd2, Cnn2, Mal2, Cpne1, Rps28, Sprr2f, Rac1, Selenop, Igf2, Mest, Ppp2r1a, Mfap2, Flrt2, Ctxn1, Cd24a, Pdgfra, Postn, Fus, Col6a3,
Cic, Hmgb1, H3f3b, Ltbp4, Laptm4a, Phlda1, Srsf5, Hsp90ab1, Pkm, Islr, Pcdhga10, Marcks, Pdcd4, Flna, Rpl4, Tril, Marcksl1, Snai2, Pabpn1, U2af2, Selenow, Igfbp4, Rps23, Mylk, Fbn2,
Rprm, Fn1, Stmn1, Fat4, Jund, Gas1, Pfn1, Uncx, Set, Cdh11, Aldh1a3, Mfap4, S100a11, Sparc, Sfrp2, Lgals1, Pabpc1, Ybx3, Oaz1, Nedd4, Kctd12, Six2, Sparcl1, Wnt4, Rpl6,
Rpl19, Ptma, Mdk, Tuba1b, Akap12, Id4, Rps8, Col1a2, Mmp2, Arhgdia, Eif3f

Down-regulated or lower (373):
Ugt1a10, Ghitm, Tmem147, Idh3b, Tmem256, Hebp1, Tmem176a, Uqcrb, Gsta1, Mccc1, Atp5pd, Ndufc1, Cmbl, Aldh6a1, Mal, Sgk1, Slc22a2, MT2A, Atp6v1a, Rbbp7, Hibadh, Ndufb3, Pdhb, Atp5pf, Tinag,
Gpx1, Wfdc2, Timm17a, Vil1, Etfa, Ttr, Ndufa8, Cav1, Slc27a2, Fth1, Ndufa5, Fbp1, Cks2, Bicc1, Cisd1, Cltc, Mep1b, Plscr2, Calm2, Chchd10, Slc12a1, Cox6b1, Enpep, Cyb5a, Gpx4,
Acat1, Calml4, Afp, Cox6a1, Atp5mk, Atp6v1g1, Retreg1, Ndufa12, Abhd14b, Fabp3, Pigq, Atp5pb, Atp5f1e, Atp1a1, Etfb, Sdc4, Napsa, Ndufb7, Higd2a, Tuba4a, Atp6v1d, Ndufs8, Hadh, Vmp1, Cth,
Grpel1, Rab11a, Uqcrfs1, H2bc13, Gnai1, Hint1, Tubb2b, Cyc1, Slc34a1, Tkfc, Flnb, Ndufs5, Kl, Lamp1, Umod, Polr2k, Snhg6, Gabarapl1, Fstl1, Cs, Cdhr5, Npnt, Phgdh, Slc47a1, Idh2,
Picalm, Qdpr, Csad, Tmbim6, Cltrn, Pdha1, Slc22a6, Slc17a3, Prss8, Ndufs1, Hspd1, Ndufa13, Ldha, Pck1, Ndufb8, Uqcrc2, Ndufa2, Fxyd2, Prdx5, Cbr1, Hdc, Ndufa6, Selenbp1, Slc25a4, Psmb5,
Ezr, Itga6, Ciao2a, Atp6v0c, Psma4, Ndufb2, Atp5f1c, Aldob, Defb1, Acot13, Esd, Hsp90b1, Emc2, Dpp4, Gapdh, Tinagl1, Sdhb, Mcrip2, Slc3a1, Rps27l, Atp6v0e, SULT1D1P, Slc25a5, Rnf128, Mdh2,
Chchd1, Slc17a1, Rpl34, Ndufs7, Galnt11, Ndufb6, Aldh4a1, Phyh, Fhl1, Cldn2, Cox14, Pah, Csrp2, Cubn, Hoxd8, Ass1, Itgb8, Cyba, Sat1, Ndufs6, Ttc36, Sem1, Ier3, Ndufb5, Ndufv3,
Clrn3, Slc16a12, Mpc1, Ndufb9, Gpc4, Cyp27b1, Spp1, Grhpr, Txndc17, Col4a2, Atp5f1a, Phldb2, Adgrg1, Atp1b1, Slc33a1, Gstm5, Suclg1, Timm13, Mep1a, Smpdl3a, Romo1, Sostdc1, Cdh16, Vdac1, Smdt1,
Mien1, Hnf4a, Stx7, Anpep, Tcn2, Aqp1, Akr1a1, Mpc2, Atp5mc1, Nop10, Acadvl, Pla1a, H2bc4, Hadhb, Sod3, Glrx5, Atp5mf, Vdac2, Prdx3, Dbi, Lzts3, Cndp2, Sord, Slc7a9, Sdhc,
Cldn10, Idh3g, Gsta2, Atp11a, S100g, Timm23, Psmb7, Tmem150a, Pgk1, Lamp2, Chpt1, Micos10, Dao, Podxl, Cox5b, Sdhd, Lrpap1, Nme2, Abhd17c, Arhgap24, Psmd3, Oxct1, Gpx3, Echs1, Pth1r,
Acadm, Serpina6, Hmgcs1, Miox, Igfbp7, Uqcrh, Atp5f1d, Ldhb, Sfxn1, Lamtor5, Tmem174, Fdx1, Ivns1abp, ACSM2A, Stard10, Prdx1, Ggt1, Lgmn, Tomm5, Neat1, Hspe1, Sar1b, Nherf1, Slc2a2, Atp6v1e1,
Cycs, Cryz, Ndufa9, Dcxr, Atp6ap2, Pgam1, Ndufc2, Sod2, Pcbd1, Fut9, Glul, Cox5a, Ndufb10, Abcg2, Ndrg1, Uqcrc1, Cops9, Mdh1, Cox7c, Bsg, Gas2, Dusp14, Rpn1, Aqp2, Spint2,
Chchd2, Scp2, Spp2, Gatm, Tmed2, Coxfa4, Slc25a3, Mcee, Mcfd2, Atp5po, Cox7a2, Hao2, Lgr4, Slc6a13, Fabp4, Ndufb11, Sec23b, Aadat, Sec61g, Slc37a4, Glud1, Cox4i1, Grina, Bnip3, Aco2,
Idh1, Uqcr11, Pdzk1ip1, Slc25a11, Ndufs3, Amn, Gcnt1, Igfbp3, Cox8a, Aldoa, Lactb2, Slc5a8, Atp6v1f, Dnajc15, Tmprss2, Hint2, NR1I4, Tpi1, Acsm1, Gcsh, Ndufa1, Atp5mc3, Nudt4, P4hb, Nphs2,
Ndufa3, Cox6c, Rida, Rab5c, Fmo1, Dgcr2, Folr1, Ndufv2, Clcnkb, Cdkn3, Hspa5, Pdzk1, Tmem176b, Tmem52b, Actn4, Sqle, Slc39a5, Slc6a18, Atp5f1b, Tst, Lrp2, Tomm20, Aspa
